CPC014 ASC 24H-gr-103-10.0
Homo sapiens, Enrichr library LINCS L1000 Chem Pert

Set type: genes differentially expressed after treatment with a drug or compound
Resource: https://clue.io/

Up-regulated or higher (45):
BCR, EMC7, PHGDH, CLDN7, APOBR, HSPH1, CD4, AQP1, DHRS2, HSP90B1, ATF1, HHEX, APEH, EHD1, PTK2B, HNRNPH3, PHKB, PRR5, FOSL1, DOCK6, WNT7A, HNF4G, IL16, CALM1, ADRA1A,
ASRGL1, ZNF586, AP3S2, CCL25, SMC1A, BICD2, IGHM, HFE, DICER1, FKBP1A, CPA4, CARMIL1, KLK8, PPP2R5D, SOX11, COL8A1, B4GALT4, ASPN, PRB1, PSMC6

Down-regulated or lower (65):
- ABCF3 (ATP binding cassette subfamily F member 3)
- ADAMTS8 (ADAM metallopeptidase with thrombospondin type 1 motif 8)
- ADAR (adenosine deaminase RNA specific)
- AHCYL2 (adenosylhomocysteinase like 2)
- ANK1 (ankyrin 1)
- ANKRA2 (ankyrin repeat family A member 2)
- APOE (apolipoprotein E)
- ARHGAP28 (Rho GTPase activating protein 28)
- ATXN2 (ataxin 2)
- AUP1 (AUP1 lipid droplet regulating VLDL assembly factor)
- BATF (basic leucine zipper ATF-like transcription factor)
- BBS10 (Bardet-Biedl syndrome 10)
- BFAR (bifunctional apoptosis regulator)
- BHLHE40 (basic helix-loop-helix family member e40)
- C14orf93 (chromosome 14 open reading frame 93)
- C2orf72 (chromosome 2 open reading frame 72)
- CA12 (carbonic anhydrase 12)
- CACYBP (calcyclin binding protein)
- CASP6 (caspase 6)
- CCL5 (C-C motif chemokine ligand 5)
- CCL8 (C-C motif chemokine ligand 8)
- CD27 (CD27 molecule)
- CD4 (CD4 molecule)
- CDK2AP1 (cyclin dependent kinase 2 associated protein 1)
- CHN1 (chimerin 1)
- CIAPIN1 (cytokine induced apoptosis inhibitor 1)
- CIZ1 (CDKN1A interacting zinc finger protein 1)
- CLTA (clathrin light chain A)
- COPS7B (COP9 signalosome subunit 7B)
- COPS8 (COP9 signalosome subunit 8)
- CR2 (complement C3d receptor 2)
- CSGALNACT2 (chondroitin sulfate N-acetylgalactosaminyltransferase 2)
- CSNK1G1 (casein kinase 1 gamma 1)
- DCAF8 (DDB1 and CUL4 associated factor 8)
- DNAJC9 (DnaJ heat shock protein family (Hsp40) member C9)
- DSG2 (desmoglein 2)
- DUSP4 (dual specificity phosphatase 4)
- EHMT1 (euchromatic histone lysine methyltransferase 1)
- EIF5B (eukaryotic translation initiation factor 5B)
- ELAVL4 (ELAV like RNA binding protein 4)
- FAM53B (family with sequence similarity 53 member B)
- FAM90A1 (family with sequence similarity 90 member A1)
- FRK (fyn related Src family tyrosine kinase)
- GFAP (glial fibrillary acidic protein)
- GHR (growth hormone receptor)
- GNG5 (G protein subunit gamma 5)
- ICAM3 (intercellular adhesion molecule 3)
- ITCH (itchy E3 ubiquitin protein ligase)
- LRRC41 (leucine rich repeat containing 41)
- MFSD1 (major facilitator superfamily domain containing 1)
- MSH6 (mutS homolog 6)
- NALF2 (NALCN channel auxiliary factor 2)
- NEU2 (neuraminidase 2)
- NOTCH1 (notch receptor 1)
- NRSN2 (neurensin 2)
- NUCB2 (nucleobindin 2)
- PDZK1 (PDZ domain containing 1)
- SPP1 (secreted phosphoprotein 1)
- SQSTM1 (sequestosome 1)
- ZNF783 (zinc finger protein 783)
- ZNF79 (zinc finger protein 79)
- ZNHIT2 (zinc finger HIT-type containing 2)
- ZNHIT6 (zinc finger HIT-type containing 6)
- ZSCAN12 (zinc finger and SCAN domain containing 12)
- ZYX (zyxin)
